Organism: Homo sapiens
Source: Enrichr library LINCS L1000 Chem Pert Consensus Sigs
Set type: genes differentially expressed after treatment with a drug or compound
Resource: https://maayanlab.cloud/sigcom-lincs/#/Download

Up-regulated or higher (247):
ZNF423, ASL, CCL8, RALGDS, ZNF239, ADIRF, F12, CCL17, WIF1, BZW2, IGSF3, REG1A, DNAJA3, SRM, ARNT2, PRUNE2, PLBD1, MID1IP1, AUTS2, NDFIP1, UGP2, MMP12, CD9, NAV2, IL17RB,
SYNM, RETREG1, PTPRE, TRIB3, GPSM2, PYCR1, PRR7, CD52, GSTP1, HDGF, DDAH1, SOX9, CA2, CLDN7, MT1M, SLC6A8, BAZ1B, ANOS1, PNKP, RPL10, FTO, REG3A, ZNF638, HAPLN1, MAP4K4,
CACNA2D2, LYZ, CTSK, CD99, MT1E, G0S2, LBP, CD40, IFRD2, TAF10, CALML3, PPIB, CPS1, ERBB4, CBS, DKK3, PTGIS, SEMA5A, PLCXD1, PKD2, SLC1A1, TAGLN2, CES2, PMM2, RPS4Y1,
PPP1R3C, C2CD5, ITGAE, MNDA, PCOLCE, WDTC1, CXCL11, AHNAK, SERPINE2, OAT, EIF1AY, CCNB2, PPOX, COMT, MT1F, S100A10, SLC31A2, AZGP1, DIPK1A, AK4, PDE4B, CRELD2, ABAT, IVNS1ABP, HSPA8,
NR1H3, FRY, LRRN3, EDF1, SET, NES, COLEC12, CACNA1A, FLOT2, PDZK1, AKR1A1, CHAC1, RIN2, CRYAB, CYB5R2, SLCO4A1, L1CAM, PLSCR3, SLC22A17, VCAN, FKBP11, IRS2, DIXDC1, FAR2, GSTT1,
APOD, INHBA, TPK1, ITPKB, MME, KRT14, CX3CL1, GCHFR, PSMD5, MLF2, TSPO, PPP1R1A, PDLIM4, CEBPZ, CHAD, SFRP1, LAMA4, PLIN1, ATP9A, FHL1, THBS3, MMP3, ECHDC3, TNFRSF11B, CX3CR1,
SCG3, DRAM1, FXYD2, XYLT1, CSF2RB, KDM5D, CDC7, YWHAH, WASF3, ARHGEF4, SGK1, CHKB, MLF1, BICC1, S100A14, TUBB2B, ASPM, SPSB3, HMGCS2, BRD3OS, CHRDL1, COTL1, FGF2, MGLL, PXDC1,
TCEAL2, MSRB1, PLPPR1, MT1X, PIP, CCT2, ATP2A3, ABL1, FBP1, IMP3, LDOC1, OAZ1, COL9A2, GSPT1, PPT1, NDUFAF3, CTSZ, PENK, CCND2, TMT1A, EIF5, SPOCK1, TLR4, FKBP4, DNMT1,
BEX1, UFC1, NUPR1, RTN4, PTPRK, ACKR3, SCRG1, RXYLT1, IRF9, TNFAIP6, RANBP1, RARRES2, ZCCHC24, SULF1, TPD52L1, LOX, STATH, PID1, FMOD, GAL, CFD, SIRPA, FASN, TGFBR3, DPYSL3,
AK1, GREM1, RGCC, PLPP3, PEA15, NELL2, CHI3L1, STC2, ASS1, CCDC86, SYNC, ACVR1B, SLC2A3, LITAF, FABP4, IL11RA, SLC3A1, CPE, MRPS2, CHEK1, ADIPOQ, EPN2

Down-regulated or lower (244):
AAMDC, ABCA5, ACSL5, ACTA2, ACTN4, ADAM10, ADAM28, ADGRF5, ADGRG2, ADORA2B, AGR2, AKAP7, AKAP8L, AKR1B10, ALB, AMIGO2, ANXA1, ARFGEF2, ATF3, ATP6V1B1, AZIN1, BANK1, BCAT1, BHLHE41, BRD4,
BST2, BTBD3, BTG3, C1GALT1C1, C3, C7, CAP2, CASP7, CAVIN2, CCL20, CCL21, CCN1, CCN2, CCN3, CD48, CD55, CDC25B, CDK6, CEACAM1, CFDP1, CHN2, CHP1, CLDN1, CLEC2B, CLIC5,
CLN5, CLNS1A, CLTB, CLU, COL4A3, COL4A5, COL5A2, COLEC11, COX7B, CPD, CPVL, CREB3L2, CRYZ, CTSV, CTSW, CTTN, CXCL13, CXCL2, CXCL8, CYP1B1, DAAM1, DCBLD2, DEFB1, DHCR7, DIRAS3,
DKK1, DNASE1L3, DTX4, DUSP5, E2F2, EGR1, EGR3, ENC1, ENOSF1, EPHA4, EPHX1, ERMP1, ESR1, EYA2, EZR, F2RL1, FAM3C, FBXO34, FEZ2, FGF9, FJX1, FLNA, FZD6, GATM, GCNT3,
GLI2, GOLT1B, GPM6B, GPRC5A, GREB1, GTPBP8, GULP1, HDAC9, HERC5, HLA-DQA1, HOMER1, HPGD, HPRT1, IFT25, IGHMBP2, IL13RA2, IL15, IL18, IL6ST, INSR, IRF4, ITGB8, JAG1, KDM5A, KIF20A,
KLK7, KRT23, KYNU, LAMP5, LAPTM4B, LGALS1, LGALS3, LGR4, LMO4, LRRC17, LY86, MAGT1, MBP, MCOLN3, MCUR1, MEIS1, MICA, MICB, MMP7, MOXD1, MPZL2, MSX1, MTDH, MTUS1, MUC16,
MUC5B, MXRA7, MYL9, MYOF, NEDD9, NOTCH3, NPC2, NPIPB3, NR1D2, NR1H2, NR2F2, NR4A1, NRCAM, NRP1, OLFML2A, OPN3, OXR1, PAK1, PCDH7, PCDH9, PDP1, PEG3, PFDN4, PHACTR1, PHLDA2,
PIK3R1, PLAC8, PLN, PLS3, PLXNC1, PNMA1, PODXL, PRPS2, PRR5L, PSMD2, PTPN2, RARRES1, RBP1, RDX, RGS2, RPIA, RUNX3, S100P, SAT1, SDHD, SELENOP, SEMA3C, SERPINA5, SERPINB8, SERPINB9,
SIK1, SLC15A2, SLC26A2, SLC27A2, SLC46A3, SLC47A1, SLC6A14, SLCO1B3, SLPI, SMC1A, SMYD3, SNCA, SPAG1, SQOR, SSR3, STAR, STK3, SYT1, TACSTD2, TAGLN, TBC1D8, TCF21, TCIM, THBS1, TIMM9,
TMEM106B, TMEM260, TRH, TSPAN6, TXNDC9, TXNL1, TYRP1, UBR7, UFM1, UGDH, UPK1B, VCL, VLDLR, VTCN1, WT1, ZFP36L1, ZNF185, ZW10, ZYX

Set: PPT
